Organism: Homo sapiens
Source: Harmonizome dataset Carcinogenome Chemical Perturbation Carcinogenicity Signatures
Set type: small molecule perturbation
Association: gene-small molecule perturbation associations by differential expression of gene following small molecule perturbation
Measurement: gene expression by L1000 assay

Increased expression (76):
INPP4B, E2F2, PPARG, MLLT11, VAT1, ADRB2, HERC6, ATP11B, SLC27A3, ABHD6, CARMIL1, CEP57, GPER1, PEX11A, CCL2, MICALL1, CDC45, HEBP1, EPN2, VGLL4, CHMP6, SGCB, CCDC85B, ABCB1, VPS28,
TBC1D31, EGF, CYB561, UGT2A3, FSD1, HLA-DRA, JADE2, MYLK, HMOX1, TXNRD1, MAP1LC3C, PLSCR1, EPHA3, TNIP1, PLS1, TBXA2R, HAND1, IKBKE, HOXA6, S100A10, GRAMD4, ANXA7, PEX26, CYCS, SCG2,
DDC, CUBN, ECD, PITX2, CBR1, SLC22A11, CDC25B, FAM163A, MAB21L1, H2AP, ZNF33B, EYA4, MAGEA12, GATA4, MAGEA2B, CRYL1, GIPC2, ABCB4, KCNV2, IMPA2, BFSP1, SLC18A1, IFIT1, KHDRBS3, GPA33,
CDHR5

Decreased expression (50):
CDKN1B, WASHC4, CCNB2, PLK1, LDHD, ILK, PCNA, TLE1, SLC7A5, PKIG, UGDH, ACAA1, DDIT4, YTHDF1, CEP83, HYOU1, ANKRD10, ALDOC, AZGP1, CLDN1, EIF2AK3, FZD7, CYB5R2, NVL, KDM3A,
CCP110, PPP2R5A, ATF5, NCAPD2, P4HA2, HERPUD1, SPDEF, NUP58, INSL4, RCL1, TOMM40, SLC49A3, ZNF12, NRIP1, GCC2, FJX1, RHOF, ZNF26, ZNF226, CHST8, CD58, SS18L2, SELENOW, TDG, COL4A5

Gene set: CRCGN008_HEPG2_24H:M01
2,4-diaminotoluene 39.2 um perturbation at 24 h in HEPG2 (Carcinogenome)
